vincamine-4341
Homo sapiens, Harmonizome dataset CMAP Signatures of Differentially Expressed Genes for Small Molecules

Set type: small molecule perturbation
Association: gene-small molecule associations by differential expression of gene following small molecule perturbation
Measurement: gene expression by microarray

Increased expression (100):
- ACTN2 (actinin alpha 2)
- ARTN (artemin)
- ASPN (asporin)
- ATP6V0A2 (ATPase H+ transporting V0 subunit a2)
- BABAM2 (BRISC and BRCA1 A complex member 2)
- BAIAP3 (BAI1 associated protein 3)
- BATF (basic leucine zipper ATF-like transcription factor)
- BIRC3 (baculoviral IAP repeat containing 3)
- BRINP2 (BMP/retinoic acid inducible neural specific 2)
- CASP2 (caspase 2)
- CCNK (cyclin K)
- CD6 (CD6 molecule)
- CLTB (clathrin light chain B)
- CR1 (complement C3b/C4b receptor 1 (Knops blood group))
- CRISP2 (cysteine rich secretory protein 2)
- CSF2 (colony stimulating factor 2)
- CTSZ (cathepsin Z)
- CXCL1 (C-X-C motif chemokine ligand 1)
- CXCL8 (C-X-C motif chemokine ligand 8)
- DENND3 (DENN domain containing 3)
- DMXL2 (Dmx like 2)
- DNAJB12 (DnaJ heat shock protein family (Hsp40) member B12)
- DSCAM (DS cell adhesion molecule)
- EDN1 (endothelin 1)
- EEF1D (eukaryotic translation elongation factor 1 delta)
- ELAC2 (elaC ribonuclease Z 2)
- ENC1 (ectodermal-neural cortex 1)
- ERN2 (endoplasmic reticulum to nucleus signaling 2)
- EXOSC2 (exosome component 2)
- EZR (ezrin)
- FARP2 (FERM, ARH/RhoGEF and pleckstrin domain protein 2)
- FOXN2 (forkhead box N2)
- GADD45B (growth arrest and DNA damage inducible beta)
- GGA1 (golgi associated, gamma adaptin ear containing, ARF binding protein 1)
- GPR135 (G protein-coupled receptor 135)
- H1-4 (H1.4 linker histone, cluster member)
- H2AX (H2A.X variant histone)
- HBS1L (HBS1 like translational GTPase)
- HPX (hemopexin)
- HSP90B1 (heat shock protein 90 beta family member 1)
- HTR1F (5-hydroxytryptamine receptor 1F)
- IDS (iduronate 2-sulfatase)
- IL7R (interleukin 7 receptor)
- INHBA (inhibin subunit beta A)
- KIR2DS1 (killer cell immunoglobulin like receptor, two Ig domains and short cytoplasmic tail 1)
- KIRREL1 (kirre like nephrin family adhesion molecule 1)
- KRT34 (keratin 34)
- LIF (LIF interleukin 6 family cytokine)
- MAPK8 (mitogen-activated protein kinase 8)
- MCF2L (MCF.2 cell line derived transforming sequence like)
- MCM3AP (minichromosome maintenance complex component 3 associated protein)
- MLLT10 (MLLT10 histone lysine methyltransferase DOT1L cofactor)
- MOBP (myelin associated oligodendrocyte basic protein)
- NFAT5 (nuclear factor of activated T cells 5)
- NFKBIA (NFKB inhibitor alpha)
- NFX1 (nuclear transcription factor, X-box binding 1)
- NOP14-AS1 (NOP14 antisense RNA 1)
- OPRL1 (opioid related nociceptin receptor 1)
- PASK (PAS domain containing serine/threonine kinase)
- PAWR (pro-apoptotic WT1 regulator)
- PEX16 (peroxisomal biogenesis factor 16)
- PKNOX1 (PBX/knotted 1 homeobox 1)
- PMS2P3 (PMS1 homolog 2, mismatch repair system component pseudogene 3)
- PRKAR1B (protein kinase cAMP-dependent type I regulatory subunit beta)
- PSG11 (pregnancy specific beta-1-glycoprotein 11)
- PTGER1 (prostaglandin E receptor 1)
- PVT1 (Pvt1 oncogene)
- PYHIN1 (pyrin and HIN domain family member 1)
- RAB2A (RAB2A, member RAS oncogene family)
- RAPGEF2 (Rap guanine nucleotide exchange factor 2)
- RARB (retinoic acid receptor beta)
- RELB (RELB proto-oncogene, NF-kB subunit)
- RND1 (Rho family GTPase 1)
- RPL10L (ribosomal protein L10 like)
- RPLP2 (ribosomal protein lateral stalk subunit P2)
- SAMD4A (sterile alpha motif domain containing 4A)
- SARM1 (sterile alpha and TIR motif containing 1)
- SFTPB (surfactant protein B)
- SGCD (sarcoglycan delta)
- SLC17A7 (solute carrier family 17 member 7)
- SLC25A30 (solute carrier family 25 member 30)
- SNAPC4 (small nuclear RNA activating complex polypeptide 4)
- SP4 (Sp4 transcription factor)
- TBC1D30 (TBC1 domain family member 30)
- TGFB2 (transforming growth factor beta 2)
- TGM4 (transglutaminase 4)
- TIMM8A (translocase of inner mitochondrial membrane 8A)
- TNFAIP3 (TNF alpha induced protein 3)
- TNK2 (tyrosine kinase non receptor 2)
- TP63 (tumor protein p63)
- TPP1 (tripeptidyl peptidase 1)
- TUB (TUB bipartite transcription factor)
- TXN (thioredoxin)
- UBE2I (ubiquitin conjugating enzyme E2 I)
- UGCG (UDP-glucose ceramide glucosyltransferase)
- VSNL1 (visinin like 1)
- XRCC6 (X-ray repair cross complementing 6)
- ZBTB17 (zinc finger and BTB domain containing 17)
- ZNF234 (zinc finger protein 234)
- ZNF639 (zinc finger protein 639)

Decreased expression (99):
ABCA7, ABHD17B, ABHD8, ACADS, AFF4, ALOX12P2, APBB1, ARHGEF10L, ARHGEF38, ARID3A, ASIC3, B3GNT2, BEX4, BPHL, BRIP1, C1orf54, C5, CCNG2, CD101, CD68, CDK6, CEMIP, CPNE7, CXCL3, DBR1,
DEAF1, DNAJA4, DOK5, DTX2, EFNB1, EGF, EXOC5, GABRA2, GALNT12, GK3, GNA13, GNA14, GTF2I, H1-0, IFI44L, IFT81, IPO8, KDM5C, KIAA0319L, KRT15, LIG4, LINC00115, LMAN1, LPAR3, LPAR6,
LRRC61, LRRK1, LYPD3, MANSC1, MBTPS2, MMP9, MUC3B, NDP, NID2, NUS1P3, OARD1, OSMR, OTULINL, P2RY6, PALMD, PECR, PIN1P1, PLCG2, POLL, POM121L2, PSAT1, PTGFR, PTPRU, RAB23, RHBDD3,
RNF146, S1PR1, SELENOP, SGPP1, SH3BGRL, SLC6A20, SLC9A8, SLITRK5, SNRPN, SPRY2, SPTLC3, SULT1B1, TAGLN3, TGIF1, TINAGL1, TLN1, TMEM230, TXK, UGT8, WDR76, WNT10B, ZBTB22, ZBTB6, ZFHX3
